Set: CPC006 U937 6H-bjm-ctd2-9-10.0
Species: Homo sapiens
Database: Enrichr library LINCS L1000 Chem Pert
Set type: genes differentially expressed after treatment with a drug or compound
Resource: https://clue.io/

Up-regulated or higher (92):
NUBP2 HUS1 CPD PNLIPRP2 KIRREL1 RARB TRIM13 CD36 CNMD NPBWR2 COIL ITPK1 ST3GAL6 CCKBR JMJD7 ITGBL1 IFNA14 TAF4 CAND1 ACTL7A MSX1 PRR14 ATXN2L KDM4A MLEC
HOMER2 ARFGAP1 CCKAR MVB12B MPP3 LGR5 SYTL2 TANC2 PMPCA NPAS1 HUNK NR3C1 KAT2B PIP4K2C CYP1A2 ADAMTS7 AP2S1 PTPRJ DDB1 ZNF365 TALDO1 ITGB4 CRBN PPP2R5D MPZL1
DTX2 DCAF11 GNAI3 LOXL1 NR2F6 ART3 CMAS ARID5B PLCE1 HIC2 TAFAZZIN DTL SRCAP CA14 AASS DDX52 CACNA1I APLNR WFDC8 ITGB3 CLN8 ASRGL1 CCL25 FOXM1 CALU
INPP5D CEP76 PKP3 RPA2 EPS8 CDK4 ADH5 CA3 HFE KPNB1 PMP22 DHRS12 TBC1D1 KAT8 ATP6V1E1 DAPK1 ATXN1

Down-regulated or lower (68):
ABLIM1, ADAMTS2, ANGPT2, ANKRD36BP2, AP3S2, ARNT, ARRB2, ATF7IP, ATN1, ATP5MJ, BCLAF1, BEND5, BOP1, BTF3, BTN3A1, C6orf47, CACNB1, CALM1, CASP2, CAST, CBLB, CCND3, CCT3, CDK1, CHD3,
COG7, COX15, CPD, CXCR3, CYB5B, DAXX, DCAF8, DDX19A, DHRS2, DICER1, DNPH1, EML3, EPAS1, EPHX2, ETF1, ETV6, EXTL1, GALR3, GATA3, GFI1B, GM2A, GRM2, GYG2, HAO1, HFE,
ICMT, IER3, KNOP1, LSR, MELK, NOTCH1, NRAS, OXCT1, PIN1, PRKACA, RAI14, SMNDC1, STX4, TARBP1, TFDP1, TOR1A, VAT1, XBP1
